Organism: Homo sapiens
Source: Enrichr library RNAseq Automatic GEO Signatures Human
Set type: genes differentially expressed between conditions of a GEO RNA-seq study

Up-regulated or higher (250):
A4GALT, ABCC2, ACE, ACOT11, ADGRE2, AHNAK, AL136097.1, ALCAM, ALDH1A2, ALDH3A1, ALPL, AMBN, ANXA1, APOE, ARHGEF15, ARID3B, ASH2L, ASXL2, ATF7IP, ATXN3, BMP7, BNIP3P17, C13orf42, CCPG1, CD44,
CD70, CECR2, CECR7, CFAP95, CHFR, CHST2, CLDN7, CLIP1, COL27A1, CYB561, CYP2S1, DCPH1, DMD, DNAL1, EEIG2, EPB41L4A, F3, FABP5, FASTKD2, FBN2, FBXW2, FEZ2, FHIP1A, FLVCR2, FNBP1L,
FOLH1, FRAS1, FZD10, GABRP, GNL3L, GPAT3, GSTM2, GSTP1, HEATR5A, HES2, HHLA1, HIC2, HMGA2, HOXC10, HOXC11, HOXD13, HTR7, HYLS1, IAH1, IGF2BP1, IGSF11, ILRUN, INO80D, KIAA1671, KIRREL1,
KLF3, KLF4, KLRG2, LASP1, LONRF3, LRIF1, LRRK1, MCUB, MEGF9, MEIOC, MORC2, MSL3B, MT-CO2, MX1, MYO1E, MYO9A, MYOM1, NLRC5, NLRP2, NPTX2, NRIP1, OCLN, PBX4, PCDHA3, PCDHB18P,
PCDHB19P, PCDHB2, PCDHB3, PCDHB6, PCMTD2, PDPN, PGM2, PGR, PHF8, PIK3AP1, PLCD1, PLTP, PNKD, PNPT1, POU2F1, PPARGC1B, PPP1R3C, PPP4R1L, PPTC7, PRLR, PRPSAP1, PTPRB, PTPRU, PYGB, RAP1GAP2,
RASAL2, RASGEF1A, RBMXL1, REEP6, RESF1, REST, RHOU, RLIM, RMND1, RPL39, RPP25, RPS4X, RUNX1, SAMD5, SAMHD1, SBNO1, SCGB3A2, SEMA6A, SEPHS2, SETBP1, SHROOM3, SKIL, SLC25A5, SLC38A5, SLCO1A2,
SLITRK5, SNX12, SPHK1, SPINK5, SPTBN1, SPTY2D1, ST3GAL1, ST6GAL1, SULT1A4, SYK, SYT11, SYT6, TAF13, TAGLN2, TASOR2, TBC1D23, TBX18, TGS1, TIAM1, TIGD7, TKTL1, TLN2, TMEM108, TNNT1, TPPP,
TRIM71, TSSC2, TTYH1, TUBB4A, VCAN, VN1R85P, ZFP42, ZNF107, ZNF121, ZNF136, ZNF141, ZNF146, ZNF200, ZNF224, ZNF253, ZNF256, ZNF274, ZNF28, ZNF30, ZNF329, ZNF347, ZNF420, ZNF429, ZNF43, ZNF430,
ZNF431, ZNF433, ZNF440, ZNF468, ZNF486, ZNF492, ZNF518B, ZNF530, ZNF551, ZNF556, ZNF562, ZNF568, ZNF569, ZNF570, ZNF571, ZNF577, ZNF578, ZNF585A, ZNF600, ZNF605, ZNF606, ZNF611, ZNF614, ZNF66, ZNF675,
ZNF676, ZNF680, ZNF680P1, ZNF681, ZNF695, ZNF701, ZNF714, ZNF728, ZNF729, ZNF736, ZNF737, ZNF772, ZNF788P, ZNF793, ZNF808, ZNF814, ZNF826P, ZNF841, ZNF85, ZNF850, ZNF875, ZNF878, ZNF90, ZSCAN18, ZYG11A

Down-regulated or lower (250):
ABCB1, AC013461.1, AC097374.2, AC145212.2, ACSL6, ACSS1, ACTA2, ADAMTS7, ADAMTSL1, ADGRB2, ADPRH, AFF3, AIG1, AKT3, ALDH1A3, ALX4, APPL2, ARAP3, ARHGAP44, ARHGAP5, ARHGEF6, ARNT2, ARX, ASTN1, ATL1,
ATP6AP1, BAALC, BCL2, BEND5, BICC1, CALD1, CCDC92, CCNA1, CCNE2, CCNJL, CCSER1, CD99L2, CDH23, CDX2, CERKL, CERS1, CFAP97, CGAS, CHN1, CHN2, CHST15, CIB2, CLDN1, CLIP4, CNTFR,
CNTN1, CNTNAP2, COMT, CPE, CRTAP, CRYL1, CRYM, CTSH, CTTNBP2, CXCL16, DACH1, DACH2, DAPK2, DAZL, DKK3, DNASE1L1, DPYSL4, DRAM1, EGFEM1P, EIF2AK2, ELOVL2, EMD, EPDR1, EPHA3, EPHB2,
EYA2, FAM131B, FAM50A, FAS, FBLN5, FCGRT, FHOD3, FOXF1, FOXN4, FRMD5, GABRA5, GABRB3, GDAP1, GLRB, GNAO1, GNG4, GNPTAB, GPM6A, GPR161, GPRC5B, GPRIN3, H6PD, HOOK1, HOXA13, HSPG2,
HTRA1, IDH2, IGFBP4, INSYN1, IRAK1, IRF8, ITGA1, ITGA4, ITM2A, JCAD, KCNC1, KCNK2, KIAA0408, KIAA1549L, KLHL22, KRCC1, LBH, LGR4, LONRF2, LOX, LPL, LRATD1, LRRC1, LRRN3, MAML2,
MAMLD1, MANEAL, MAP6, MAPK4, MAPK8IP2, ME1, MMD, MME, MOCS2, MRC2, MTCL3, MTMR1, MYO10, MYRIP, NBEA, NCAM1, NELL1, NELL2, NEUROG2, NIBAN1, NKX2-1, NME4, NOVA2, NPTXR, NR4A2,
NRP1, NSG1, NTN1, OCIAD2, OLFM1, OLIG1, OXCT1, P4HTM, PAK3, PAK6, PAQR8, PAX2, PAX6, PDGFC, PDZD4, PGM5, PGPEP1, PKIA, PLD5, PLXNA2, PNMA6A, POLI, PPP2R2B, PPP3CA, PSME1,
PTGER3, PTPRN2, PXDC1, PXDN, QPRT, RAB39A, RAB6B, RAC3, RAMP1, RASGRP1, RASSF5, REEP2, RIMBP2, RIMS4, ROBO2, RP3-403A15.5, RUNDC3B, RUNX1T1, SALL3, SAMD9, SARM1, SCARB2, SCN4B, SCUBE2, SEPTIN3,
SERPINF1, SFRP1, SH3KBP1, SHOX2, SHTN1, SLC1A1, SLC25A40, SLC35G2, SLC36A4, SLC39A8, SLC43A3, SLIT1, SLIT2, SNTB1, SPATA20, SQOR, SRGAP3, ST18, STAMBPL1, STEAP2, STK39, STUM, STX1B, SYNGR1, SYNM,
TAFA5, TAL1, TANC2, TEKT4P2, THRB, THSD7A, TMEM106B, TMEM132E, TMEM178B, TMEM187, TMEM8B, TOX, TOX3, TRIM69, UCP1, VCAM1, VGLL3, WNT5A, WWTR1, ZNF25, ZNF385B, ZNF536, ZNF660, ZNF711, ZSWIM6

Set: Suite Haploid Spring Srebp GSE143530 2
Study: GSE143530
